Gene list: LJP006 MCF10A 3H-GSK-2126458-0.37
Species: Homo sapiens
Database: Enrichr library LINCS L1000 Chem Pert
Set type: genes differentially expressed after treatment with a drug or compound
Resource: https://clue.io/

Up-regulated or higher (87):
- ADAMDEC1 (ADAM like decysin 1)
- AKR1C1 (aldo-keto reductase family 1 member C1)
- AKR1C2 (aldo-keto reductase family 1 member C2)
- APOD (apolipoprotein D)
- ARID5B (AT-rich interaction domain 5B)
- AUTS2 (activator of transcription and developmental regulator AUTS2)
- BNIP3L (BCL2 interacting protein 3 like)
- BTG1 (BTG anti-proliferation factor 1)
- C1S (complement C1s)
- CAPN1 (calpain 1)
- CBLB (Cbl proto-oncogene B)
- CCL19 (C-C motif chemokine ligand 19)
- CCNG1 (cyclin G1)
- CCNG2 (cyclin G2)
- CD59 (CD59 molecule (CD59 blood group))
- CDKN1B (cyclin dependent kinase inhibitor 1B)
- CHIC2 (cysteine rich hydrophobic domain 2)
- CITED2 (Cbp/p300 interacting transactivator with ED-rich tail 2)
- CLU (clusterin)
- CRYAB (crystallin alpha B)
- CST3 (cystatin C)
- CXCL12 (C-X-C motif chemokine ligand 12)
- CXCL13 (C-X-C motif chemokine ligand 13)
- CXCR4 (C-X-C motif chemokine receptor 4)
- DCN (decorin)
- EFHD1 (EF-hand domain family member D1)
- ENPP2 (ectonucleotide pyrophosphatase/phosphodiesterase 2)
- ERBB3 (erb-b2 receptor tyrosine kinase 3)
- F8 (coagulation factor VIII)
- FOLR1 (folate receptor alpha)
- FOXO4 (forkhead box O4)
- GLUL (glutamate-ammonia ligase)
- GPNMB (glycoprotein nmb)
- GPX3 (glutathione peroxidase 3)
- GPX4 (glutathione peroxidase 4)
- GULP1 (GULP PTB domain containing engulfment adaptor 1)
- HBP1 (HMG-box transcription factor 1)
- HERPUD1 (homocysteine inducible ER protein with ubiquitin like domain 1)
- HMOX1 (heme oxygenase 1)
- HOXC6 (homeobox C6)
- HSPB8 (heat shock protein family B (small) member 8)
- ID2 (inhibitor of DNA binding 2)
- IFI27 (interferon alpha inducible protein 27)
- IRS2 (insulin receptor substrate 2)
- KLHDC2 (kelch domain containing 2)
- KLHL24 (kelch like family member 24)
- LOX (lysyl oxidase)
- LTBP1 (latent transforming growth factor beta binding protein 1)
- MXD4 (MAX dimerization protein 4)
- MXI1 (MAX interactor 1, dimerization protein)
- NEBL (nebulette)
- NFIL3 (nuclear factor, interleukin 3 regulated)
- NPR3 (natriuretic peptide receptor 3)
- NR3C1 (nuclear receptor subfamily 3 group C member 1)
- NUPR1 (nuclear protein 1, transcriptional regulator)
- OGA (O-GlcNAcase)
- OSBPL1A (oxysterol binding protein like 1A)
- PDCD4 (programmed cell death 4)
- PHACTR2 (phosphatase and actin regulator 2)
- PIK3IP1 (phosphoinositide-3-kinase interacting protein 1)
- PNRC1 (proline rich nuclear receptor coactivator 1)
- PTK2 (protein tyrosine kinase 2)
- RARRES1 (retinoic acid receptor responder 1)
- RGS1 (regulator of G protein signaling 1)
- RGS2 (regulator of G protein signaling 2)
- RNF13 (ring finger protein 13)
- RPS27L (ribosomal protein S27 like)
- SCARB2 (scavenger receptor class B member 2)
- SERINC1 (serine incorporator 1)
- SESN1 (sestrin 1)
- SKAP2 (src kinase associated phosphoprotein 2)
- SLC35F2 (solute carrier family 35 member F2)
- SNAP25 (synaptosome associated protein 25)
- SOD2 (superoxide dismutase 2)
- SOX4 (SRY-box transcription factor 4)
- STOM (stomatin)
- SYBU (syntabulin)
- SYNE2 (spectrin repeat containing nuclear envelope protein 2)
- TCF4 (transcription factor 4)
- TFPI (tissue factor pathway inhibitor)
- TLE1 (TLE family member 1, transcriptional corepressor)
- TMT1A (thiol methyltransferase 1A)
- TSC22D3 (TSC22 domain family member 3)
- TXNIP (thioredoxin interacting protein)
- YPEL5 (yippee like 5)
- ZBTB16 (zinc finger and BTB domain containing 16)
- ZBTB38 (zinc finger and BTB domain containing 38)

Down-regulated or lower (109):
- ACTN1 (actinin alpha 1)
- ADO (2-aminoethanethiol dioxygenase)
- ADORA2B (adenosine A2b receptor)
- ADRB2 (adrenoceptor beta 2)
- ALDH1A2 (aldehyde dehydrogenase 1 family member A2)
- ARL4C (ARF like GTPase 4C)
- ARNT2 (aryl hydrocarbon receptor nuclear translocator 2)
- BHLHE40 (basic helix-loop-helix family member e40)
- BYSL (bystin like)
- CARD10 (caspase recruitment domain family member 10)
- CASP10 (caspase 10)
- CCN1 (cellular communication network factor 1)
- CCND1 (cyclin D1)
- CD40 (CD40 molecule)
- CD74 (CD74 molecule)
- CDC25A (cell division cycle 25A)
- CEACAM6 (CEA cell adhesion molecule 6)
- CFI (complement factor I)
- CHD7 (chromodomain helicase DNA binding protein 7)
- CHN1 (chimerin 1)
- CNN3 (calponin 3)
- COA1 (cytochrome c oxidase assembly factor 1)
- CRABP2 (cellular retinoic acid binding protein 2)
- CXCL8 (C-X-C motif chemokine ligand 8)
- DDX47 (DEAD-box helicase 47)
- DUOX2 (dual oxidase 2)
- DUSP4 (dual specificity phosphatase 4)
- DUSP5 (dual specificity phosphatase 5)
- DUSP6 (dual specificity phosphatase 6)
- DUSP7 (dual specificity phosphatase 7)
- ECM1 (extracellular matrix protein 1)
- EGR1 (early growth response 1)
- EGR2 (early growth response 2)
- EGR3 (early growth response 3)
- EHD4 (EH domain containing 4)
- EMP1 (epithelial membrane protein 1)
- EPHA2 (EPH receptor A2)
- EREG (epiregulin)
- F3 (coagulation factor III, tissue factor)
- FEZ1 (fasciculation and elongation protein zeta 1)
- FGFBP1 (fibroblast growth factor binding protein 1)
- FJX1 (four-jointed box kinase 1)
- FOSL1 (FOS like 1, AP-1 transcription factor subunit)
- FZD10 (frizzled class receptor 10)
- G0S2 (G0/G1 switch 2)
- GBP1 (guanylate binding protein 1)
- GSPT2 (G1 to S phase transition 2)
- HBEGF (heparin binding EGF like growth factor)
- HES1 (hes family bHLH transcription factor 1)
- HHEX (hematopoietically expressed homeobox)
- HIC2 (HIC ZBTB transcriptional repressor 2)
- HMGA2 (high mobility group AT-hook 2)
- HMGCS1 (3-hydroxy-3-methylglutaryl-CoA synthase 1)
- HOXB2 (homeobox B2)
- HSPA1A (heat shock protein family A (Hsp70) member 1A)
- ID1 (inhibitor of DNA binding 1)
- IER2 (immediate early response 2)
- IER3 (immediate early response 3)
- IL1B (interleukin 1 beta)
- IL1RN (interleukin 1 receptor antagonist)
- ISOC1 (isochorismatase domain containing 1)
- ITGA6 (integrin subunit alpha 6)
- JMJD6 (jumonji domain containing 6, arginine demethylase and lysine hydroxylase)
- JUN (Jun proto-oncogene, AP-1 transcription factor subunit)
- KCTD12 (potassium channel tetramerization domain containing 12)
- KLK10 (kallikrein related peptidase 10)
- KRT18 (keratin 18)
- LAMB3 (laminin subunit beta 3)
- LDLR (low density lipoprotein receptor)
- LEF1 (lymphoid enhancer binding factor 1)
- LIF (LIF interleukin 6 family cytokine)
- LRP8 (LDL receptor related protein 8)
- MAFF (MAF bZIP transcription factor F)
- MAT2A (methionine adenosyltransferase 2A)
- MEST (mesoderm specific transcript)
- MYBPC2 (myosin binding protein C2)
- MYC (MYC proto-oncogene, bHLH transcription factor)
- NEB (nebulin)
- NELL2 (neural EGFL like 2)
- NFE2L3 (NFE2 like bZIP transcription factor 3)
- NOP16 (NOP16 nucleolar protein)
- NOP2 (NOP2 nucleolar protein)
- NOP56 (NOP56 ribonucleoprotein)
- NXT1 (nuclear transport factor 2 like export factor 1)
- ODC1 (ornithine decarboxylase 1)
- OLFM4 (olfactomedin 4)
- PFKFB3 (6-phosphofructo-2-kinase/fructose-2,6-biphosphatase 3)
- PHLDA1 (pleckstrin homology like domain family A member 1)
- PHLDA2 (pleckstrin homology like domain family A member 2)
- RIPK4 (receptor interacting serine/threonine kinase 4)
- RRS1 (regulator of ribosome synthesis 1)
- SATB1 (SATB homeobox 1)
- SCGB2A1 (secretoglobin family 2A member 1)
- SDC1 (syndecan 1)
- SERPINB2 (serpin family B member 2)
- SH2B3 (SH2B adaptor protein 3)
- SLC20A1 (solute carrier family 20 member 1)
- SPRY2 (sprouty RTK signaling antagonist 2)
- SPRY4 (sprouty RTK signaling antagonist 4)
- STEAP1 (STEAP family member 1)
- SYNCRIP (synaptotagmin binding cytoplasmic RNA interacting protein)
- TACSTD2 (tumor associated calcium signal transducer 2)
- TGFA (transforming growth factor alpha)
- TMEM158 (transmembrane protein 158)
- TRIB1 (tribbles pseudokinase 1)
- TRIB3 (tribbles pseudokinase 3)
- YRDC (yrdC N6-threonylcarbamoyltransferase domain containing)
- YTHDF1 (YTH N6-methyladenosine RNA binding protein F1)
- ZFP36L1 (ZFP36 like 1 zinc finger CCCH-type)
